Organism: Homo sapiens
Source: Harmonizome dataset LINCS L1000 CMAP CRISPR Knockout Consensus Signatures
Set type: gene perturbation
Association: gene-gene associations by differential expression of gene A following perturbation of gene B
Measurement: gene expression by L1000 assay

Increased expression (250):
PRKCA, ALDH5A1, KIF14, TARBP1, GPATCH8, LTA4H, NPR3, CD200, DAPK1, PDE4B, KAT6A, PAPSS2, SRC, BCLAF1, SRP72, SRSF1, TAF9B, NETO2, PITX3, CXCL5, B4GALT6, CCN2, SLC4A4, ADAM10, SET,
TFPI2, MMP12, BAALC, PODXL, SCD, TMEFF1, CD1E, ERAP2, SMC1A, USP6NL, MAP3K5, PRKD1, USP34, IVNS1ABP, SERPINB9, NELL1, KCNN4, GPM6A, TTC3, PTBP3, ANO1, RPL10, BCAT1, AZIN1, PBX3,
GRB14, ENO2, MCOLN1, KIF23, UBE2G2, SATB2, LGALS13, MDFIC, ANP32A, BHLHE41, EIF2S3, SCAMP1, PNMA2, MYO5C, DLST, ZMYND11, ECPAS, FCN1, SLC25A6, ID4, FMO2, RHOA, ID3, NUDT21, MAP2K6,
YLPM1, MKI67, MACF1, ME2, ADORA2B, CENPE, EML4, RAI14, GPHN, EXOC5, DMTF1, NKX2-1, CLIP1, NCK1, SERPINB4, CAPRIN1, LRRC59, CCL14, LMNB1, GNPTAB, F2R, CAPN7, FLI1, CD1D, DMXL1,
PJA2, PRMT1, GSAP, ALDH3A2, SHCBP1, MATR3, CYP7A1, XPO7, NUP205, BAMBI, CD14, SMAD4, PTCH1, FAM169A, PRKAG2, HLTF, ITGA4, ACLY, EIF4B, SLC47A1, COBL, ST3GAL6, FOXJ3, PCYOX1, KAT7,
GUSBP3, HACD3, ITSN1, TMPRSS2, PCNX4, ASCL1, TOX3, CHD9, POLR3G, IRS2, PLCL2, HNRNPA1, HOXA5, AKAP7, NNT, CHEK1, CEACAM6, HNRNPH3, GNA13, CEP55, PITRM1, ANKS1B, SEPHS1, U2AF1, STAG1,
H1-10, CHRNA5, ZNF207, MED14, SOX11, PFKP, ANP32E, WDHD1, MEX3D, UBA6, GABRA5, PLK1, SMCHD1, FZD3, IPO5, ASRGL1, UPF2, UBR5, TNPO1, PAPPA, NLGN4X, DERL1, TOMM20, RBM25, TLR4,
GREB1, SKIC3, NBPF10, PBX1, HMGN5, SNHG14, MINDY2, DMXL2, DOCK10, SLC39A8, CCNA2, ARHGEF10, OLR1, UBXN7, DDX3X, KIF11, GINS3, FAR2, NUP160, HIP1, AGTPBP1, C9orf40, CAND1, SKA1, TUBB2A,
ZNF107, PLIN3, BMP6, KCNN2, FGF2, MCM10, ABHD17B, THAP9-AS1, GPR88, LIMD1, LCP1, CPM, DPYD, MAPK1IP1L, RFX7, BICD1, ATR, BNIP2, SNX1, LAMA4, RARRES1, MRPL36, PSAP, ATM, HIVEP1,
ASAP1, RNFT2, VPS13C, PRPF31, KLF3-AS1, RPGRIP1L, RBM8A, SNX10, TMOD3, ADH1B, CEP70, ACTR2, SLC5A6, RDX, RASA4, KIDINS220, NFYA, APLP2, COPA, SPTBN1, RCAN1, MANEA, TCAF1, GNAQ, DDX21

Decreased expression (250):
CXCL14, MT1E, MT1F, TXNDC9, CFB, MT1G, HSPA1A, RNASE1, MT1H, MT1X, DLK1, PCNA, RTN2, IFI6, KRT23, AGT, MT1HL1, TMT1A, ISG15, KRT5, PYCARD, TUBA4A, C3, CFH, SELENOP,
ASS1, FST, RPS27L, S100A11, TACSTD2, DNAJA3, TNNT1, GPNMB, LRRC17, TNNI2, AKR1C1, SLC7A8, LGALS3BP, SLC30A1, TIMP1, AKR1C2, IGFBP5, SOCS1, PLIN2, IFITM1, NIBAN1, CD58, CTSH, IRF7, QPRT,
BCAT2, CYB5R1, LCN2, KRT17, TMEM176A, RGS16, MINK1, PTN, ABAT, PTGS2, CDKN1A, SLC67A1, NNMT, CLU, LSM5, PXDC1, S100A2, IFI27, PFDN4, CHIC2, PDLIM4, APOB, CHN2, LUM, LGALS3,
MRPL57, CLEC3B, ISYNA1, MRPL40, FKBP9, NUPR1, SNAI2, COX5B, ELN, PEG10, SNAP29, AGRN, AQP1, MGP, HMGCS1, LDB3, TMBIM1, MB, MT1M, STAB1, AMH, COXFA4, UCP2, KRT6B, COMT,
ARID4A, C2, SPINK1, DES, VTCN1, NIT1, UROD, IFI35, GBA1LP, MFAP4, CADM1, MIR22HG, ENO3, F13A1, CRYAB, INPP4B, PANK2, LPAR1, TNFAIP6, METTL5, TGFBI, PPL, CENPU, MT2A, C1QA,
DUSP3, MAF, EMID1, CCL20, TPPP3, SCAND1, ZNF593, TYMS, PLVAP, UQCRQ, PTGDS, ATOX1, FILIP1L, HCFC1R1, GLRX2, SERPINF1, LY6E, TIMM8B, PDGFC, OLFML2B, MMP2, SDC4, FGFR3, PRDX2, FGFR2,
PCP4, ACVR1, OLA1, CD74, SOD3, AURKAIP1, HMOX1, MICU2, FKBP1B, LY96, SLN, COQ10B, PDIA4, KLK5, ZBTB16, IL1R1, COL16A1, RNF167, FRZB, RBX1, TNNT3, ENTPD1, BBLN, TRIM8, KRT14,
WBP1L, CHN1, RANBP1, NTRK2, AKR1C3, SPARCL1, TES, GPR137B, CST3, CRABP1, ORC4, MYBPC1, COX7A2, ELF4, CKM, LIMS1, LYPLA2, COX7B, SLCO3A1, APOA1, CPB1, EPHA4, POLR1D, SKIC2, CYBRD1,
TNNC2, MMADHC, CHPF, SSH3, SPON2, RAMP1, TMEM176B, PBXIP1, LIMA1, MT3, BCAS1, CKS2, ZFAND6, LMNA, S100A4, CNTN1, IRF9, FLNC, TIMM17B, BCL7B, HOPX, HSPB8, TPSAB1, TPST2, VWA1,
CCL19, TMEM223, TSPO, HTATIP2, BGN, MYL11, MAGEA3, CDKN1C, TAX1BP3, FUT8, ATP5F1E, GATA2, FBLN2, ABHD14A, STYXL1, LMO2, RAB38, ORM1, SGCE, XCL1, PDGFD, RPS4Y1, TP63, DNAJC15, ORAI3

Gene list: ZAP70
zeta-chain (TCR) associated protein kinase 70kDa. This gene encodes an enzyme belonging to the protein tyrosine kinase family, and it plays a role in T-cell development and lymphocyte activation. This enzyme, which is phosphorylated on tyrosine residues upon T-cell antigen receptor (TCR) stimulation, functions in the initial step of TCR-mediated signal transduction in combination with the Src family kinases, Lck and Fyn. This enzyme is also essential for thymocyte development. Mutations in this gene cause selective T-cell defect, a severe combined immunodeficiency disease characterized by a selective absence of CD8-positive T-cells. Two transcript variants that encode different isoforms have been found for this gene. [provided by RefSeq, Jul 2008] (NCBI Entrez Gene Database, 7535)
Link: https://ncbi.nlm.nih.gov/gene/7535
